# LJP005 HS578T 3H-SB590885-0.12

Organism: Homo sapiens
Source: Enrichr library LINCS L1000 Chem Pert
Set type: genes differentially expressed after treatment with a drug or compound
Resource: https://clue.io/

Up-regulated or higher (39):
ADGRL2, AKR1B10, ATF3, BIRC3, BTG2, CD24, CDKN1A, CEACAM6, CLDN10, CLDN18, CRISP3, CSTA, CX3CR1, DUSP6, EDN1, EFNB2, EGR1, EGR2, EGR3, FOSB, G0S2, ID4, IER2, IER3, JAG1,
JUN, KCNJ16, KLF2, NQO1, NR4A1, PHLDA1, PLCB4, PLPP3, RAB11FIP1, RGS4, S100A7, SNAP25, TBX2, TFPI2

Down-regulated or lower (25):
- SFN (stratifin)
- EFNA1 (ephrin A1)
- GADD45B (growth arrest and DNA damage inducible beta)
- RBPMS (RNA binding protein, mRNA processing factor)
- KIF20A (kinesin family member 20A)
- IFITM1 (interferon induced transmembrane protein 1)
- MSLN (mesothelin)
- RTN2 (reticulon 2)
- ACP3 (acid phosphatase 3)
- DACH1 (dachshund family transcription factor 1)
- SCGB1D2 (secretoglobin family 1D member 2)
- CLEC2B (C-type lectin domain family 2 member B)
- CRABP2 (cellular retinoic acid binding protein 2)
- TBX3 (T-box transcription factor 3)
- IFITM3 (interferon induced transmembrane protein 3)
- BASP1 (brain abundant membrane attached signal protein 1)
- KLK3 (kallikrein related peptidase 3)
- CGA (glycoprotein hormones, alpha polypeptide)
- TMSB15A (thymosin beta 15A)
- CYP4B1 (cytochrome P450 family 4 subfamily B member 1)
- SDC2 (syndecan 2)
- LIMCH1 (LIM and calponin homology domains 1)
- HLA-DQA1 (major histocompatibility complex, class II, DQ alpha 1)
- PCP4 (Purkinje cell protein 4)
- GJA1 (gap junction protein alpha 1)
